streptomycin-7194
Homo sapiens, Harmonizome dataset CMAP Signatures of Differentially Expressed Genes for Small Molecules

Set type: small molecule perturbation
Association: gene-small molecule associations by differential expression of gene following small molecule perturbation
Measurement: gene expression by microarray

Increased expression (98):
- PMS2P2 (PMS1 homolog 2, mismatch repair system component pseudogene 2)
- TIMM17A (translocase of inner mitochondrial membrane 17A)
- INTS7 (integrator complex subunit 7)
- LRRC61 (leucine rich repeat containing 61)
- U2SURP (U2 snRNP associated SURP domain containing)
- TJP3 (tight junction protein 3)
- B9D2 (B9 domain containing 2)
- EPN2 (epsin 2)
- BIRC3 (baculoviral IAP repeat containing 3)
- ENTPD1 (ectonucleoside triphosphate diphosphohydrolase 1)
- SKIL (SKI like proto-oncogene)
- RNFT1 (ring finger protein, transmembrane 1)
- HP1BP3 (heterochromatin protein 1 binding protein 3)
- EXTL3 (exostosin like glycosyltransferase 3)
- HNRNPH1 (heterogeneous nuclear ribonucleoprotein H1)
- CYTH1 (cytohesin 1)
- PEX11A (peroxisomal biogenesis factor 11 alpha)
- CASP9 (caspase 9)
- ADCY6 (adenylate cyclase 6)
- KLF6 (KLF transcription factor 6)
- NMT2 (N-myristoyltransferase 2)
- SMC1A (structural maintenance of chromosomes 1A)
- RINT1 (RAD50 interactor 1)
- CYP2A6 (cytochrome P450 family 2 subfamily A member 6)
- PTGIS (prostaglandin I2 synthase)
- CD44 (CD44 molecule (IN blood group))
- ADCY9 (adenylate cyclase 9)
- PRRG1 (proline rich and Gla domain 1)
- H2BC4 (H2B clustered histone 4)
- ZNF468 (zinc finger protein 468)
- MGAT4A (alpha-1,3-mannosyl-glycoprotein 4-beta-N-acetylglucosaminyltransferase A)
- MET (MET proto-oncogene, receptor tyrosine kinase)
- ZBTB7A (zinc finger and BTB domain containing 7A)
- RIPOR1 (RHO family interacting cell polarization regulator 1)
- CCNO (cyclin O)
- AVL9 (AVL9 cell migration associated)
- BLZF1 (basic leucine zipper nuclear factor 1)
- DPYSL4 (dihydropyrimidinase like 4)
- SNHG14 (small nucleolar RNA host gene 14)
- SCUBE2 (signal peptide, CUB domain and EGF like domain containing 2)
- CTNNBL1 (catenin beta like 1)
- WDR76 (WD repeat domain 76)
- SP100 (SP100 nuclear body protein)
- NEAT1 (nuclear paraspeckle assembly transcript 1)
- GDPD5 (glycerophosphodiester phosphodiesterase domain containing 5)
- FILIP1L (filamin A interacting protein 1 like)
- MAX (MYC associated transcriptional regulator X)
- LYPD1 (LY6/PLAUR domain containing 1)
- RHOQ (ras homolog family member Q)
- IFT22 (intraflagellar transport 22)
- RPL7 (ribosomal protein L7)
- AKR1C2 (aldo-keto reductase family 1 member C2)
- CLEC16A (C-type lectin domain containing 16A)
- SAP30 (Sin3A associated protein 30)
- OSGEPL1 (O-sialoglycoprotein endopeptidase like 1)
- SMARCA4 (SWI/SNF related BAF chromatin remodeling complex subunit ATPase 4)
- APC (APC regulator of Wnt signaling pathway)
- RUFY3 (RUN and FYVE domain containing 3)
- KRT17 (keratin 17)
- TMEM70 (transmembrane protein 70)
- HOXA6 (homeobox A6)
- C17orf75 (chromosome 17 open reading frame 75)
- ANKMY1 (ankyrin repeat and MYND domain containing 1)
- ATP7A (ATPase copper transporting alpha)
- MVK (mevalonate kinase)
- MPZL2 (myelin protein zero like 2)
- DYNC2H1 (dynein cytoplasmic 2 heavy chain 1)
- LHX2 (LIM homeobox 2)
- LOC257152
- ZC3HAV1 (zinc finger CCCH-type containing, antiviral 1)
- OR7E47P (olfactory receptor family 7 subfamily E member 47 pseudogene)
- GOLGA1 (golgin A1)
- NPL (N-acetylneuraminate pyruvate lyase)
- ARHGDIB (Rho GDP dissociation inhibitor beta)
- MBD3 (methyl-CpG binding domain protein 3)
- TNFRSF10B (TNF receptor superfamily member 10b)
- ATP2B4 (ATPase plasma membrane Ca2+ transporting 4)
- PPP4R3A (protein phosphatase 4 regulatory subunit 3A)
- TRIM3 (tripartite motif containing 3)
- TMEM120B (transmembrane protein 120B)
- CASP3 (caspase 3)
- TOR1AIP1 (torsin 1A interacting protein 1)
- PTBP3 (polypyrimidine tract binding protein 3)
- CASP2 (caspase 2)
- MBNL2 (muscleblind like splicing regulator 2)
- E2F4 (E2F transcription factor 4)
- ITGB4 (integrin subunit beta 4)
- ZDHHC17 (zDHHC palmitoyltransferase 17)
- ARC (activity regulated cytoskeleton associated protein)
- FLT4 (fms related receptor tyrosine kinase 4)
- PHF20 (PHD finger protein 20)
- CFLAR (CASP8 and FADD like apoptosis regulator)
- ESR1 (estrogen receptor 1)
- TAF9B (TATA-box binding protein associated factor 9b)
- AEN (apoptosis enhancing nuclease)
- ZC3H7B (zinc finger CCCH-type containing 7B)
- PTPRU (protein tyrosine phosphatase receptor type U)
- PRLR (prolactin receptor)

Decreased expression (97):
- CEP131 (centrosomal protein 131)
- FKBPL (FKBP prolyl isomerase like)
- ACIN1 (apoptotic chromatin condensation inducer 1)
- BCL9 (BCL9 transcription coactivator)
- H2AC13 (H2A clustered histone 13)
- DNA2 (DNA replication helicase/nuclease 2)
- TBX19 (T-box transcription factor 19)
- RNF19B (ring finger protein 19B)
- GSTA4 (glutathione S-transferase alpha 4)
- ALS2CL (ALS2 C-terminal like)
- PYGB (glycogen phosphorylase B)
- SMARCAL1 (SNF2 related chromatin remodeling annealing helicase 1)
- PKD2 (polycystin 2, transient receptor potential cation channel)
- SLC8B1 (solute carrier family 8 member B1)
- TNS2 (tensin 2)
- MXD3 (MAX dimerization protein 3)
- RAB33B (RAB33B, member RAS oncogene family)
- JMJD4 (jumonji domain containing 4)
- EPB41L5 (erythrocyte membrane protein band 4.1 like 5)
- TUBA3C (tubulin alpha 3c)
- FGF23 (fibroblast growth factor 23)
- ZNF432 (zinc finger protein 432)
- MPST (mercaptopyruvate sulfurtransferase)
- PCDHA5 (protocadherin alpha 5)
- USP36 (ubiquitin specific peptidase 36)
- CYP20A1 (cytochrome P450 family 20 subfamily A member 1)
- RARS1 (arginyl-tRNA synthetase 1)
- OPRPN (opiorphin prepropeptide)
- TOM1 (target of myb1 membrane trafficking protein)
- DEAF1 (DEAF1 transcription factor)
- TRAF6 (TNF receptor associated factor 6)
- XAB2 (XPA binding protein 2)
- IRF2BP1 (interferon regulatory factor 2 binding protein 1)
- ZNF282 (zinc finger protein 282)
- DZANK1 (double zinc ribbon and ankyrin repeat domains 1)
- TMEM183A (transmembrane protein 183A)
- ZNF219 (zinc finger protein 219)
- NEK11 (NIMA related kinase 11)
- MRPL2 (mitochondrial ribosomal protein L2)
- DNAJC12 (DnaJ heat shock protein family (Hsp40) member C12)
- ST3GAL5 (ST3 beta-galactoside alpha-2,3-sialyltransferase 5)
- PTTG3P (pituitary tumor-transforming 3, pseudogene)
- DNAL4 (dynein axonemal light chain 4)
- PGGT1B (protein geranylgeranyltransferase type I subunit beta)
- SLC38A12 (solute carrier family 38 member 12)
- PTPN9 (protein tyrosine phosphatase non-receptor type 9)
- PICK1 (protein interacting with PRKCA 1)
- ZNF701 (zinc finger protein 701)
- FOSL1 (FOS like 1, AP-1 transcription factor subunit)
- PELI1 (pellino E3 ubiquitin protein ligase 1)
- SSBP3 (single stranded DNA binding protein 3)
- MOSPD3 (motile sperm domain containing 3)
- PPT2 (palmitoyl-protein thioesterase 2)
- ATP7B (ATPase copper transporting beta)
- ALKBH1 (alkB homolog 1, histone H2A dioxygenase)
- TUBGCP5 (tubulin gamma complex component 5)
- CLN6 (CLN6 transmembrane ER protein)
- TLR5 (toll like receptor 5)
- PARP16 (poly(ADP-ribose) polymerase family member 16)
- LOC390998
- E2F3 (E2F transcription factor 3)
- DNAJC17 (DnaJ heat shock protein family (Hsp40) member C17)
- SLC12A8 (solute carrier family 12 member 8)
- EPHA2 (EPH receptor A2)
- RPH3AL (rabphilin 3A like (without C2 domains))
- RAB3A (RAB3A, member RAS oncogene family)
- GPC3 (glypican 3)
- PTCD2 (pentatricopeptide repeat domain 2)
- CCDC9 (coiled-coil domain containing 9)
- VPS9D1 (VPS9 domain containing 1)
- CD82 (CD82 molecule)
- SLC67A1-AS (SLC67A1 antisense RNA)
- MMP15 (matrix metallopeptidase 15)
- THNSL1 (threonine synthase like 1)
- WNT1 (Wnt family member 1)
- KRT31 (keratin 31)
- PGBD5 (piggyBac transposable element derived 5)
- DGAT1 (diacylglycerol O-acyltransferase 1)
- PLEKHO2 (pleckstrin homology domain containing O2)
- KIAA0319L (KIAA0319 like)
- ZNF180 (zinc finger protein 180)
- UBTD1 (ubiquitin domain containing 1)
- RAC3 (Rac family small GTPase 3)
- LYL1 (LYL1 basic helix-loop-helix family member)
- KLK5 (kallikrein related peptidase 5)
- SMA4
- STAG3 (STAG3 cohesin complex component)
- PLA2G3 (phospholipase A2 group III)
- C21orf91 (chromosome 21 open reading frame 91)
- SH2D4A (SH2 domain containing 4A)
- STRN (striatin)
- PEX26 (peroxisomal biogenesis factor 26)
- PDE6C (phosphodiesterase 6C)
- MAP1S (microtubule associated protein 1S)
- LRFN3 (leucine rich repeat and fibronectin type III domain containing 3)
- CA11 (carbonic anhydrase 11 (inactive))
- DAPP1 (dual adaptor of phosphotyrosine and 3-phosphoinositides 1)
